# Elavl4 OE mouse GSE2005 sample 872

Organism: Mus musculus
Source: Enrichr library Gene Perturbations from GEO
Set type: genes differentially expressed after knockdown, knockout, mutation or overexpression of the named gene
Resource: http://www.ncbi.nlm.nih.gov/geo/

Up-regulated or higher (276):
Mrfap1 Tubb4a Tuba1c Myl12b Eno2 Hk1 Smap2 Nr2f1 Syt11 Stmn3 Rabac1 Dipk1b Ndufs3 Rpl13 Ppia Capns1 Psmd1 Mtss2 Uqcrb Atp6v1g1 Elob Aldoc Nop10 Hap1 Jund
H1f10 Atp5mj Dctn1 Ndufb9 Gsk3a Gpr162 Serpini1 Cs Uchl1 Tubb3 Cox5b Prkaca Krtcap2 Atp6v0d1 Atp6v1a Napa Thy1 Rps3a1 Ptov1 Rbm42 Dynll1 Smim48 Eef1a2 Psmb3 Ywhah
Tmsb10 Prnp Rps27rt Pabpn1 Cst3 Rnf208 Eif1b Atp13a2 Ndfip1 Tsc22d1 Gnai2 Tle5 Atp9a Rps5 Gap43 Eif5 Ptma Hcfc1r1 Cox6a1 Ssna1 Psma6 Prkar1b Myadm Vamp2 Gstp1
Eid1 Sparcl1 Gm3724 Med28 Cox7a2 Stmn2 Slc25a4 Fkbp1a Sumo1 Palm Eif1 Rps26 Bzw1 Actl6b Eif3k Snrpd2 Eif3g Zmiz2 Polr2l Nnat Abhd16a Map2k4 Septin5 Tbr1 Gapdh
Rab4b Pcsk1n Hprt1 Sdhc Zcrb1 Fyttd1 Ndufs2 Dpp6 Ociad1 Tubb5 Hopx Atp5c1-ps Aamp B2m Prdx5 Inha Atp5mk Ube2c Uqcrc1 Map1lc3a Gtf2f2 Spock2 Cpne6 Rps10 Ndufb8
Rap1gds1 Cirbp Timm8b Slc4a3 Rnasek Snap25 Hpcal1 Timm13 Atp6v0b Rpl27a-ps4 Ndn Use1 Rpl37 Sumo3 Inpp5j Sod1 Pfdn2 Snrp1c-ps2 Calm1 Atp6v0c Vps41 Arpc4 Rpl7 Grina Sparc
Rnf227 Acot7 Ppp2r1a Basp1 Plekhb2 Rps3 Ssu72 Mien1 Pgam1 Cdk16 Ndufa11 Tspyl4 Pfn1 Txnl4a Edf1 Resp18 Eno1b Txn1 Gng3 Tom1 Scn1b Ptgds Mt3 Gnb2 Fnta
Rps11 Hdgf Gabarap Zwint Scx Clu Wbp2 Ache Ngef Sfxn1 Rpl5 Cacnb2 Chchd10 Tubb3-ps1 Sst Rps7 Atp5po Rnf167 Slc22a17 Sult4a1 Ndufv1 Stxbp1 Sncb Znhit1 Pmm1
Myl12a Bbln Rpl28 Ap1s1 Rpl21 Igsf8 Ndufa9 Ran Osbpl1a Psmd5 Tpt1 Fxyd7 Ndufb3 Laptm4a Atp5f1c Grik5 Clta Fbxw7 Higd2a 2310061I04Rik Snu13 Alg2 Rbm3 Tmsb4x Gm15772
Dcn Adprs Rps23 Uqcrq Btf3 Rrp1 Cadm1 Nicn1 Fh1 Shisa5 Mypop Snhg11 Mllt11 Slc48a1 Cdkn2d Sdhd Tpi1 Rpl22l1 Adrm1 Nipsnap2 Cfl1 Rpl36 Stub1 Ndufa5 Apoe
Ak1 Cplx1 Rps17 Wdr6 Stmn1 Zfp706 Pip5k1c Pdxk Pkm Gabarapl1 Atp6v1e1 Rhob Arl6 Srm Rpl23a Nrep Pld3 Ftl1-ps2 Mup2 Tuba1b Smdt1 Uqcrh Ppp2r2b Rps28 Ptms
Prepl

Down-regulated or lower (324):
Eif4a2, Atg12, Cldn11, Mapk1, Cachd1, Morf4l1, Nudt3, Zfr, Mapt, Ppp3ca, Cx3cl1, Slc12a2, Cnih2, Myo5b, Pomp, Imp3, Tuba4a, Tmed7, Kctd12, Gsn, Elovl1, Gabrb1, Thrap3, Hmgn1, Slc4a2,
Yipf3, Fth1, Cntn1, Cplx2, Psmb4, Trp53inp2, Tomm34, Ppp6r3, Xpr1, Ptk2b, Plk2, Mobp, Rbm4b, Ybx1, Ubb, Ddit4, Plp1, Cdc50a, Gabra2, Acaa2, Slc25a45, Astn1, Sstr4, Hbb-b2, Mtpn,
Aifm1, Kcnab2, Ahcyl1, Gria1, Rac1, Gatm, Sowaha, Scd2, Gpr27, Cltc, Syn2, Inpp4a, Trim37, Eif3l, Psap, Hivep2, Mas1, Ppp3r1, Gtf2i, Tef, Stom, Pcdhga10, Kpnb1, Uba1, Lbp,
Crmp1, Macf1, Hba-a2, Gm10221, Gja1, Sf3b1, Psma3, Pnrc2, Unc119b, Rnf112, Lypla2, Rab18, Pura, Lmo4, Calm3, Il27ra, Rps24, Icmt, Pip4p2, Uck1, Abcd3, Itm2c, Gabrg2, Eef1a1, Lats2,
Kcnk1, Nrcam, Hras, Mef2a, Kl, Rtn1, Id3, Large1, Rxrb, Itpk1, Map2, Gpm6b, Atp2a2, Hpca, Dock9, Ptp4a1, Chgb, Dcaf1, Ndufa7, Skp1, Snx6, Gm10845, Arpc2, Csf1, Atp8a1,
Tcf4, Ttr, Lmo7, Ddx5, Tspan7, Lamp1, Ezr, Tpp1, Rpl37a, Fscn1, Abr, Ppp1cc, Uqcr11, Atp1a1, Marchf6, Npdc1, Git1, Ank3, Kalrn, Entpd4, Sptbn2, Mbp, Nucleolin, LOC674800, Atp2b2,
Pdia3, Ppdpf, Itm2b, Dolpp1, Ctnnb1, Hsp90b1, Ubtf, Kcnma1, Sema3e, Fez1, Gria2, Qdpr, Ankrd46, Selenot, Cyfip2, Fkbp1b, Fbxo21, Qki, Marchf7, Rhoa, Ski, Arl6ip1, Clic4, Prkcd, Kcnq2,
Arf1, Cox7c, Zfp644, Mef2d, Yipf4, Dbnl, Cdc42se2, Pkp4, Tnks2, Nsf, Nfib, Ubqln1, Llgl1, Ca2, Hbb-b1, Glg1, Actr3, Herc1, Sgk1, Cog6, Snx3, Ly6h, Rhoc, Top1, Kcna1,
Gas6, Ndrg3, Dkk3, Rmnd5a, Itpr1, Arf5, Hif1a, Dstn, Lsm7, Pabpc1, Gnas, Amd2, Ndrg1, Folr1, Azin1, Csf1r-ps, Uqcc1, Mycbp2, Ube2l3, Ubl3, Csnk1a1, Col9a1, Numa1, Gad1, BC094435,
Arl6ip5, Nudt19, Vps26b, Eeig1, Celf4, Zfp871, Arf3, Ap1ar, Prkar1a, Fam171a1, Ryr2, Gltp, Nptn, Arhgap39, Med1, Oga, Ssrp1, Arl2bp, Taf9-ps, Ubc, Tsc2, Icam5, Dhx36, Enpp2, U2af2,
Mal, Ankrd13c, Tradd, Aqp4, Stk40, Dynll2, Camk2b, Capza2, Cnn3, Ago2, Nt5dc3, Ncdn, Prkcb, Polr2a, GM19330, Camk2a, Rpl41, Prkce, Zbtb20, GM20341, Hspa5, Zfp322a, Micos10, Gabrb3, Pea15a,
Peli1, Bdnf, Matr3, P4hb, Calm2, Cdh2, Sez6l, Arpc3, Gm9222, Atox1, Btbd1, Syngr1, Chd4, Gpc1, Dnajc5, Hspe1, Actr2, Hsbp1, Ddr1, Tyk2, Hspa8, App, Igf2bp2, Eps15, Lrrc58,
Ubr4, Gng10, Grb2, Pum2, Rps27a, Pclo, Plk3, Vps53, Olfm1, Hba-a1, Pcolce, Slc3a2, Snrpb, Actb, Fabp5, Scamp1, Nckap1, Syt1, Wfs1, Sh3bgrl, Pten, Rack1, Rufy3, Septin7

Study: GSE2005
